# Polarization Translation Efficiency Ribo-Seq GSE95415 1

Organism: Mus musculus
Source: Enrichr library RNAseq Automatic GEO Signatures Mouse
Set type: genes differentially expressed between conditions of a GEO RNA-seq study

Up-regulated or higher (250):
AA986860, Abcb1a, Acaa1a, Acaa2, Acads, Acot9, Adh1, Adh5, Adss1, Ahcyl, Ahsa1, Ak6, Akr1b1, Akr1c12, Akr1c14, Akr1c19, Alpi, Amdhd2, Ank, Anxa10, Anxa7, Ap2m1-ps, Asah1, Atp1a1, Atp5f1b,
Ca13, Cbr3, Cct4, Cct5, Cct7, Cd24a, Cfhr2, Cfi, Chst4, Cryl1, Cth, Cyp1a1, Dbp, Dctpp1, Ddit4, Decr1, Defa37, Defa5, Dnajb1, Dynlt1f, Eef1a1, Ehhadh, Eif3f, Eif3h, Esd,
Etfa, Fh1, Fkbp11, Fkbp5, Foxq1, Frat2, Fut4, G6pdx, Gclc, Gclm, Gfus, Gm10036, Gm10108, Gm10163, Gm10275, Gm10288, Gm13461, Gm15427, Gm15428, Gm19680, Gm4294, Gm4366, Gm5699, Gm6170, Gm7488,
Gm9761, Gm9794, Gm9892, Gmds, Gsta1, Gsta2, Gsta3, Gsta4, Gstm1, H2ac18, Herpud1, Htatip2, Idh1, Idh3g, Ighv1-18, Ighv1-19, Ighv1-26, Ighv1-53, Ighv1-55, Ighv1-64, Ighv1-7, Ighv1-80, Ighv1-81, Ighv1-9, Ighv14-1,
Ighv14-3, Ighv2-4, Ighv3-6, Ighv5-17, Ighv6-3, Ighv8-12, Ighv9-3, Igkc, Igkv1-110, Igkv1-117, Igkv1-135, Igkv12-44, Igkv12-46, Igkv13-84, Igkv14-100, Igkv16-104, Igkv19-93, Igkv2-137, Igkv3-1, Igkv4-55, Igkv4-63, Igkv4-68, Igkv5-48, Igkv6-14, Igkv6-17,
Igkv6-23, Igkv6-25, Igkv6-32, Igkv8-16, Igkv8-21, Igkv8-24, Igkv8-27, Igkv9-124, Ireb2, Jchain, Mpp1, Map2k3, Mapkapk3, Mdh2, Mgst3, Myl12a, Nampt, Nanp, Nat8f2, Nat8f5, Naxe, Ncoa4, Nipal2, Nme2, Nqo1,
Nr1d2, Nr3c2, Nsdhl, Papss2, Pcx, Phgdh, Phospho1, Plek2, Pmpcb, Poc1a, Pparg, Ppp1ca, Ppp1ccb, Prdx4, Prg2, Prps2, Psmd6, Ptprr, Rab43, Rack1, Raly, Rasd1, Rbm3, Rflnb, Rpl11,
Rpl13a, Rpl15, Rpl18a, Rpl19, Rpl26, Rpl3, Rpl30, Rpl32, Rpl36, Rpl39, Rpl39-ps1, Rpl4, Rpl6, Rpl7, Rpl7a, Rpl8, Rpl9, Rplp0, Rps10, Rps11, Rps13, Rps15a, Rps15a-ps7, Rps16, Rps18,
Rps19, Rps2, Rps21, Rps23, Rps26, Rps27, Rps3, Rps4x, Rps5, Rps6, Rps7, Rps7-ps3, Rps9, Rpsa-ps10, Sap18b, Selenok-ps8, Sp5, Slc13a1, Slc16a12, Slc16a9, Slc19a1, Slc19a2, Slc22a5, Slc25a5, Slc26a2,
Slc35g1, Slc37a2, Slc39a11, Slc46a1, Slc4a7, Slpi, Smpdl3a, Sord, Suclg1, Sult1c2, Sult6b2, Tef, Tent5c, Tes, Tm4sf5, Tmod3, Txnrd1, Ugdh, Ugt1a7c, Ugt2b35, Upp1, Uqcrc1, Uqcrc2, Ythdf2, Ywhaq

Down-regulated or lower (250):
Zfp329 Amer1 Safb2 Nnat Tenm1 Micall1 Mapkbp1 Ogt Dusp23 Ints6l Itgb2l Fbxo44 Megf8 Npas2 Cdc42ep3 Eva1c Gm42785 Rbm4b Nlrp9b Gm15515 H2-T7 Slc17a4 Zfhx2 Nav2 Paqr9
Nfia Hbegf GM21750 Slc36a1 Ppp1r12b Wdr97 Zfp964 Adgrl1 Bicd1 4930529C04Rik Mtcl2 Gm17132 Rslcan18 Mx2 Mlxipl Gm37102 Slfn4 Ankrd16 Cacna1e Cfap61 Zscan26 GM17615 Zfp950 Celsr3 Enah
Cyp2u1 Mpdz Sco2 Gm57858 Gm43498 Gm9742 H2-T13 Gm20706 Galnt17 Htr2b Mtss2 Dock6 Exoc8 GM20678 Nckap5 Muc6 Grk1 Ddr2 Or51ab3 Wtap Kcnq3 Tcim Nlgn1 Adam12 Mmel1
Veph1 Kmt2d Igsf9 Lrrtm2 H2-Q10 Gm6211 Trim56 Sspn Ntrk3 Gm43960 Dennd2b Rnf24 Gm43213 Ccdc60 Phkg1 Bmal2 Zbtb38 Pak2 Cacna1c Caps2 Fbxo32 Tet2 AC132444.6 D830030K20Rik Aldh8a1
Adamts5 Gm45038 Bhlhe41 Gm13722 Arsg Amotl1 Speg Gm14443 Cnnm2 Syne1 Gm19087 GM21897 Ryr3 Irag1 Arrb1 Dcst1 Cspp1 Fam161b Sik2 Gm37601 Naip3 GM21833 Gm13535 Cgn Gm18186
Defa34 Kcna2 Gm5316 9130230L23Rik Ubn2 Ccdc30 RP23-296K6.1 Fhl3 Dnah7b Atf7ip Slitrk2 Zfp773 Mapk8ip3 Tmem278 Golgb1 Ptpn14 Grk4 Sptb Elf5 Igfbp5 Dab1 Srrm2 Bace1 Dkk2 Gnaz
Vmn1r58 Amn1 Slx1b Zfc3h1 Slc22a13b Gm44578 Stox2 F2rl2 Calb1 Cldn34c1 Plekhn1 Zfp488 Kl Snapc3 Grem1 Mrgprc2-ps Zfp169 Gm38393 Sugp2 Nox4 Gm5784 Odad1 Chd3 Cd209c Ryr2
Klhl32 Myo9a Gm44821 Lrrc3 Gm14654 RP24-77E13.10 Cnpy1 AC182748.3 Fstl1 Rorb GM17555 BC025920 Gcc1 Adcy5 Foxp2 Mmachc Lgi2 Cxcl11 Ccnt2 Gm14667 Brpf1 Gm21769 Gm37515 Samd4 Tulp1
Gm42718 Slc34a2 Apol9b Gm42669 Gm44715 Hoxc4 Gm7389 Grip2 Tns1 Gm14735 Plagl1 Or2y7 Gm9821 Gm43540 Paqr3 Klhdc7a Gin1 Cfap251 Kank2 A330044P14RIK Dcbld2 Pakap Oas2 Zfp697 P2ry2
Col7a1 Ccnjl Paxbp1 Lpl Mroh7 Cd46 Ccdc80 Nktr Ttll10 Synpo Cntnap1 Kcnma1 Npffr1 Klhdc7b Plec Gm42878 Zc3h7a Gm7694 Clmp Zbtb20 Vmn2r55 Comt Cpa6 Gm11225 Slc6a20b

Study: GSE95415
